Organism: Homo sapiens
Source: Harmonizome dataset CM4AI KOLF21J CRISPRi Gene Perturbation Atlas
Set type: gene perturbation
Association: gene-gene perturbation associations by differential expression of gene A following perturbation of gene B
Measurement: gene expression by RNA-seq

Increased expression (425):
C9orf153, MIA, TNFSF9, SPAG1, UPP2, EPHB6, ANKRD45, BBS10, CNTN2, SLC27A1, NLRX1, BTBD16, MAP3K5, PFKFB1, ESR2, GALE, DEF6, BRPF1, BMI1, RPH3AL, RPUSD1, TNS1, ARRDC4, DZIP1L, RAB26,
RERG, TTLL7, CCDC33, FLT3LG, KIF25, TMEM143, UBXN8, RUMY4, SYVN1, RASSF7, MYO1H, ACADS, A2M, VPS37D, PPP1R37, DNAJB9, ZNF829, DNAJB2, KCNH3, KCNH4, ITPKB, SLC5A5, HHIPL1, TRAPPC2B, MT1M,
PEX11B, PNMT, FITM2, PMP22, MCMDC2, ANXA3, FOXI3, PITX3, C16orf54, DCST1, APOA1, PPIP5K1, CFAP43, C2CD2L, TRMT10A, TOM1, SIAE, RASAL1, PIWIL2, AHSP, GPRC5C, TNS2, POU5F2, ADGRF3, ZSCAN20,
ZNF597, ADAMTS5, NPR1, MS4A4A, SLC26A7, CD200R1L, RHOXF2, C5orf63, CYB561D2, MITF, HES3, C5orf58, CRAT, MAP7D2, SLC25A19, PNMA2, CASP7, C1orf53, MAPRE3, BHLHE41, HHEX, RNPEPL1, FAM3B, MEP1A, C16orf95,
RILP, AKAP6, LCMT2, MEI4, ZNF287, CD4, RNASE4, ZACN, CSRP1, GDA, BTN3A3, SNX22, VPS18, FBXO8, VAMP5, TAB3, D2HGDH, RNPC3, H2BC7, CYP3A4, IL17RB, MKX, TRPV4, ZNF792, CA7,
SARDH, PARM1, GUCY2D, HPGD, KDM6B, LBP, PHKG1, SLC25A45, CCDC62, SNX21, ITK, CCL2, DCDC2, KBTBD6, LCAT, SLC25A18, PRX, OLIG1, NOL3, ZNF45, FBXO44, MAL, GLYCTK, SCRT1, SEMA7A,
CC2D1B, MUC4, ILDR1, FANK1, PSPN, VSTM1, MAOA, OCM, ELAPOR1, KBTBD4, CAVIN3, NIBAN3, GDPD4, AGAP9, AGAP4, SIGLEC15, SEPTIN5, RELN, P2RX1, MRI1, HTR1A, RAG1, CDH12, NHLH2, PROSER3,
HSD17B8, GABRR3, SNX33, PREB, OSCAR, NEDD9, MUC12, MUC19, CTC1, FOXRED2, ELFN1, USP18, MYO15A, TMEM31, ADGRL4, ZNF417, C2orf81, PYY, ZNG1F, CNRIP1, PLAC8L1, ALOX12B, CEND1, H3C6, LOC107985101,
PSMB9, FAM240C, B3GAT1, CFD, UPK2, TSPAN16, ALG1, ZNF384, TMEM37, SCN1A, DOP1B, TEPSIN, SELENOP, EEF1AKMT3, PIERCE1, CSDC2, CDH20, TAMALIN, THRB, SPACA6, RAB27B, RHEX, LGALS14, KCTD15, UFSP1,
GPR33, TULP2, KCNC3, PKLR, CPZ, CPM, CCDC7, ACBD4, C22orf15, VAX2, SPTBN4, TMEM102, CCL25, TMEM132E, AVPI1, SOWAHC, SLC1A4, TCEA3, PLA2G4A, GIPR, BST1, SH2D3C, ENKUR, ACSL1, GDPD1,
ZNF823, FZD8, MAPK12, DECR2, B4GAT1, GSAP, ABCC10, CD177, TSPAN18, ELN, LYSMD4, SMAD6, TTLL10, SYNM, GPR18, GSG1L, MTF1, ADORA1, NRM, SEMA4F, AQP5, FIMP1, GCH1, MOSPD2, STMN3,
LAYN, HSPA1B, KLF5, RGS16, SLC13A4, SLC14A2, NLRC5, MPND, F2RL1, SLC52A1, SIT1, SLC6A11, TMEM237, SNX10, ZC3H7B, MAGEF1, ZKSCAN8, CNNM3, DENND4A, PRDM10, R3HCC1L, BCL2, ZNF883, INTS14, HAUS2,
APLP1, SYS1, DYNLT2, CYP1B1, PSMA6, IFNAR1, GPATCH2L, SREBF2, CDCA3, PDIA4, TXNDC11, CPQ, PGM1, COX6C, DCUN1D3, BUD13, SS18L1, PCCA, PLPP3, MRE11, DHX16, ZSCAN21, ICAM3, NUBP1, IL7,
PCIF1, THBS2, NUDT16, CLCN6, MICOS13, ZNF75D, PGPEP1, GAMT, KIFBP, NIPAL3, FBXL19, PRELID1, SRP14, MED21, MNS1, RMP24, DLL1, PMFBP1, SOX8, OTUD1, NEU1, RPL14, RPS12, SIRAL1, ANXA5,
IGSF8, SNRNP200, RANGAP1, SLC27A4, INSIG1, ZSWIM5, SMPD4, ATAD2B, PGAM1, NPIPB4, SLC30A3, SH2D3A, MISFA, GMPPA, FAM47E, SPIN2B, MCM9, SP8, TMEM41A, PRKCG, FBRS, CHEK1, CKAP2, OXCT1, SEC23IP,
SSR1, NCBP3, PDLIM2, ILK, ATP5MC3, HMBS, LEO1, SCGB3A2, LAMC1, PPAN, AQP11, ITLN2, MTMR10, RDH16, KCNN1, MTSS2, KIF21B, CRACD, RPL10A, LSM4, TDP1, PSAT1, NME3, ANKHD1, KCTD14,
ZDHHC8, NUDC, CKMT1B, AKAP3, LY75, THRA, S100A10, SRM, FBXO9, CHEK2, RBM8A, OST4, PSMB5, PIK3C2A, RBM27, CAB39, TRIM66, FOXK2, ANAPC16, RNF41, VDAC2, ANK1, HNRNPH2, PPP1R7, HAUS4

Decreased expression (180):
STARD4, PYGL, ZNF66, TRMT1, RPRD1B, ANKRD36C, ARFGAP2, H2AC6, MRPL40, GNAL, RAB3C, PXYLP1, CABLES2, NEK6, C14orf132, FAM53B, VPS11, TM9SF1, TFIP11, ADCK2, SLC27A2, ANKRD35, STK11IP, RAB19, XDH,
EXOG, C1RL, ANKEF1, ALG12, SPP1, CPSF1, ADAMTS13, PLCE1, MAST3, ENC1, SHB, WDR55, PLD2, DUSP19, EVC, SLC51A, IRS4, PTPN5, EVI5L, NOL12, ZNF559, TMEM63A, CHMP4C, HEY2, ERF,
TRABD2A, NOMO3, PDGFC, APOBEC3D, RAB35, COL9A3, ADGRG5, ANKRD36B, LASP1NB, ZNF892, BCL3, FECH, POGLUT3, RAPGEF3, H6PD, STEEP1, UBALD1, DUSP18, CCDC106, ESYT3, TCTN2, TSKU, ATP2C2, ATP9A, PIGH,
COL4A6, STK17B, MTRF1, ZNF782, INAFM2, GPR135, CCDC120, C1orf94, DMXL2, CREG1, NPHS1, FAM20C, BAHD1, USP3, GTPBP8, COL5A1, NGDN, MTG1, NFYC, PIK3C3, AASDH, PMPCA, PDCD4, KCNK12, MKNK2,
PHF3, MNAT1, SLC35F1, ANKRD17, SMURF2, P3H1, CYP2R1, NRBF2, SREK1, USP1, ARF6, RFFL, NVL, CTDP1, CACNA1D, MTRR, ZNF585B, TMEM116, EIF2B5, AGAP3, HARS1, VPS28, PEX5, GRIN2A, ERCC1,
NAGLU, TMEM43, RNF138, LOC124904942, TLL2, ZMYM5, USF3, SCAMP2, METTL22, ADAMTS6, LMO3, OSGIN2, FAM110B, MRPS25, CACNG8, CGAS, KLHL12, KIF13B, LRRC1, ZNF124, OBSCN, NOL4L, OPN3, UBE4A, SCARB2,
UBE2N, MBOAT2, MYL12A, PLSCR1, SWAP70, RAB28, CTPS2, LRRC8D, LEMD3, BLOC1S6, CKS2, TMEM200A, SMCHD1, CHCHD3, RFWD3, ATOX1, AGFG1, TMX1, ACTG1, SASH1, CCBE1, UBA3, EBAG9, KHDC1, ABHD12,
C4orf46, APPL2, PCYT1A, OXR1, CHP1

Gene list: DCTN2
dynactin 2 (p50). This gene encodes a 50-kD subunit of dynactin, a macromolecular complex consisting of 10-11 subunits ranging in size from 22 to 150 kD. Dynactin binds to both microtubules and cytoplasmic dynein. It is involved in a diverse array of cellular functions, including ER-to-Golgi transport, the centripetal movement of lysosomes and endosomes, spindle formation, chromosome movement, nuclear positioning, and axonogenesis. This subunit is present in 4-5 copies per dynactin molecule. It contains three short alpha-helical coiled-coil domains that may mediate association with self or other dynactin subunits. It may interact directly with the largest subunit (p150) of dynactin and may affix p150 in place. Multiple alternatively spliced transcript variants encoding distinct isoforms have been found for this gene. [provided by RefSeq, May 2012] (NCBI Entrez Gene Database, 10540)
